Set: AZD1390_NCI-H661
Species: Homo sapiens
Database: Harmonizome dataset Tahoe Therapeutics Tahoe 100M Perturbation Atlas
Description: AZD1390 perturbation in NCI-H661 cell line (Tahoe Therapeutics)
Set type: drug perturbation
Association: gene-drug perturbation associations by differential expression of gene following drug perturbation
Measurement: gene expression by RNA-seq

Increased expression (100):
CDH6, COL11A1, CADM2, PCLO, CTNNA2, LRRC4C, GULP1, FOXP2, CDH19, GAPDH, PARD3B, RBMS3, TENM3, EEF2, SEMA3C, ZC3HAV1, HS3ST5, SKIL, SLIT2, RPL23, KCTD16, RACK1, AUTS2, PCDH9, FN1,
PLCB4, PCDH7, RIGI, GBE1, LOC102724023, INTS6, ZC3H12B, STAT3, MEF2C, GREB1L, NBEA, RASAL2, HCN1, DOK6, PAK4, CEMIP, HIVEP1, IGFBP3, YARS1, MBD5, MED12L, PCDH11Y, TJP1, ANK2, TRAK1,
GANAB, COL3A1, OSMR, SMAD3, HDAC8, MACROD2, MKNK2, USH2A, EPHA3, CSRNP3, TNRC6C, TOX, SEMA3A, DDOST, HNRNPL, ROBO2, WWOX, DOCK5, PBX2, FLNA, BMP5, CHRM3, KMT2B, GLB1, ARHGAP24,
LAMA2, PSMD3, SERPINE1, GLI3, PPL, TRIM2, ZNF568, MB21D2, KMT2D, VEGFA, SOX12, EPC2, DIPK1A, PDE4D, RIC1, PSD3, CUX1, PCDH18, CXCL8, APOE, KCNMA1, ZBTB20, PM20D1, EXOC4, FTL

Decreased expression (100):
- HSP90AB1 (heat shock protein 90 alpha family class B member 1)
- VIM (vimentin)
- TSC22D2 (TSC22 domain family member 2)
- PTMA (prothymosin alpha)
- HSP90B1 (heat shock protein 90 beta family member 1)
- HNRNPU (heterogeneous nuclear ribonucleoprotein U)
- HSPD1 (heat shock protein family D (Hsp60) member 1)
- NPM1 (nucleophosmin 1)
- SRP54 (signal recognition particle 54)
- PABPC1 (poly(A) binding protein cytoplasmic 1)
- TMSB4X (thymosin beta 4 X-linked)
- FNDC3B (fibronectin type III domain containing 3B)
- HSP90AA1 (heat shock protein 90 alpha family class A member 1)
- ZNF292 (zinc finger protein 292)
- PHIP (PHIP subunit of CUL4-Ring ligase complex)
- NUCKS1 (nuclear casein kinase and cyclin dependent kinase substrate 1)
- PEG10 (paternally expressed 10)
- TOP2A (DNA topoisomerase II alpha)
- PRKDC (protein kinase, DNA-activated, catalytic subunit)
- EMP1 (epithelial membrane protein 1)
- IMMP2L (inner mitochondrial membrane peptidase subunit 2)
- YWHAZ (tyrosine 3-monooxygenase/tryptophan 5-monooxygenase activation protein zeta)
- ITGB1 (integrin subunit beta 1)
- DST (dystonin)
- PPP1R12A (protein phosphatase 1 regulatory subunit 12A)
- RERE (arginine-glutamic acid dipeptide repeats)
- ZFAND3 (zinc finger AN1-type containing 3)
- HNRNPA2B1 (heterogeneous nuclear ribonucleoprotein A2/B1)
- YES1 (YES proto-oncogene 1, Src family tyrosine kinase)
- STRN3 (striatin 3)
- NOP58 (NOP58 ribonucleoprotein)
- CLTC (clathrin heavy chain)
- UBR5 (ubiquitin protein ligase E3 component n-recognin 5)
- HSPA5 (heat shock protein family A (Hsp70) member 5)
- ADAM9 (ADAM metallopeptidase domain 9)
- RPS6 (ribosomal protein S6)
- SNX6 (sorting nexin 6)
- POTEF (POTE ankyrin domain family member F)
- SFRP4 (secreted frizzled related protein 4)
- ZC3H15 (zinc finger CCCH-type containing 15)
- RAD21 (RAD21 cohesin complex component)
- PUM1 (pumilio RNA binding family member 1)
- RBM25 (RNA binding motif protein 25)
- SF3B2 (splicing factor 3b subunit 2)
- RAI1 (retinoic acid induced 1)
- TAF1D (TATA-box binding protein associated factor, RNA polymerase I subunit D)
- HNRNPK (heterogeneous nuclear ribonucleoprotein K)
- RALGAPA1 (Ral GTPase activating protein catalytic subunit alpha 1)
- MATR3 (matrin 3)
- OGA (O-GlcNAcase)
- RBM39 (RNA binding motif protein 39)
- CKAP5 (cytoskeleton associated protein 5)
- NAP1L1 (nucleosome assembly protein 1 like 1)
- MARCHF6 (membrane associated ring-CH-type finger 6)
- PICALM (phosphatidylinositol binding clathrin assembly protein)
- PGAP1 (post-GPI attachment to proteins inositol deacylase 1)
- TPX2 (TPX2 microtubule nucleation factor)
- NCOR1 (nuclear receptor corepressor 1)
- DYRK1A (dual specificity tyrosine phosphorylation regulated kinase 1A)
- MAP4 (microtubule associated protein 4)
- GOLGA4 (golgin A4)
- USP3 (ubiquitin specific peptidase 3)
- ANXA2 (annexin A2)
- H1-4 (H1.4 linker histone, cluster member)
- ACTR2 (actin related protein 2)
- IQGAP1 (IQ motif containing GTPase activating protein 1)
- ZFR (zinc finger RNA binding protein)
- YWHAE (tyrosine 3-monooxygenase/tryptophan 5-monooxygenase activation protein epsilon)
- HNRNPM (heterogeneous nuclear ribonucleoprotein M)
- MRPS30 (mitochondrial ribosomal protein S30)
- CDC73 (cell division cycle 73)
- PPP4R1 (protein phosphatase 4 regulatory subunit 1)
- RTN4 (reticulon 4)
- HMGB2 (high mobility group box 2)
- ARID4B (AT-rich interaction domain 4B)
- APP (amyloid beta precursor protein)
- NIPBL (NIPBL cohesin loading factor)
- PUM2 (pumilio RNA binding family member 2)
- TXNRD1 (thioredoxin reductase 1)
- CENPF (centromere protein F)
- RPS2 (ribosomal protein S2)
- CANX (calnexin)
- THBS1 (thrombospondin 1)
- EIF4G2 (eukaryotic translation initiation factor 4 gamma 2)
- CTNNB1 (catenin beta 1)
- TMEM123 (transmembrane protein 123)
- TPR (translocated promoter region, nuclear basket protein)
- PTGES3 (prostaglandin E synthase 3)
- SMCHD1 (structural maintenance of chromosomes flexible hinge domain containing 1)
- ARL6IP1 (ARL6 interacting reticulophagy regulator 1)
- FBL (fibrillarin rRNA 2'-O-methyltransferase)
- PDIA3 (protein disulfide isomerase family A member 3)
- EEF1A1 (eukaryotic translation elongation factor 1 alpha 1)
- PPP2R5E (protein phosphatase 2 regulatory subunit B'epsilon)
- TFRC (transferrin receptor)
- RLF (RLF zinc finger)
- COG5 (component of oligomeric golgi complex 5)
- BMPR2 (bone morphogenetic protein receptor type 2)
- CFL2 (cofilin 2)
- SEPTIN7 (septin 7)
